# BRD-K86027709_-666_HEPG2_6.0_h_10.0_um

Organism: Homo sapiens
Source: Harmonizome dataset LINCS L1000 CMAP Signatures of Differentially Expressed Genes for Small Molecules
Set type: small molecule perturbation
Association: gene-small molecule associations by differential expression of gene following small molecule perturbation
Measurement: gene expression by L1000 assay

Increased expression (57):
- NTRK2 (neurotrophic receptor tyrosine kinase 2)
- BAD (BCL2 associated agonist of cell death)
- IGF1 (insulin like growth factor 1)
- AKR1C3 (aldo-keto reductase family 1 member C3)
- MAP7 (microtubule associated protein 7)
- HERPUD1 (homocysteine inducible ER protein with ubiquitin like domain 1)
- DPYSL2 (dihydropyrimidinase like 2)
- IRF8 (interferon regulatory factor 8)
- TM4SF1 (transmembrane 4 L six family member 1)
- SRGN (serglycin)
- IGFBP4 (insulin like growth factor binding protein 4)
- FCGR2A (Fc gamma receptor IIa)
- SFRP4 (secreted frizzled related protein 4)
- MAP3K5 (mitogen-activated protein kinase kinase kinase 5)
- CRISPLD2 (cysteine rich secretory protein LCCL domain containing 2)
- SERPINA1 (serpin family A member 1)
- SOX9 (SRY-box transcription factor 9)
- PPP1R13B (protein phosphatase 1 regulatory subunit 13B)
- AQP1 (aquaporin 1 (Colton blood group))
- LDOC1 (LDOC1 regulator of NFKB signaling)
- PTGIS (prostaglandin I2 synthase)
- CYBA (cytochrome b-245 alpha chain)
- GPX2 (glutathione peroxidase 2)
- CLU (clusterin)
- KRT19 (keratin 19)
- SULF1 (sulfatase 1)
- MATN2 (matrilin 2)
- SFN (stratifin)
- TMEM176B (transmembrane protein 176B)
- BLNK (B cell linker)
- NQO1 (NAD(P)H quinone dehydrogenase 1)
- RARRES1 (retinoic acid receptor responder 1)
- ABCG2 (ATP binding cassette subfamily G member 2 (JR blood group))
- TMEM176A (transmembrane protein 176A)
- RUBCNL (rubicon like autophagy enhancer)
- ELF3 (E74 like ETS transcription factor 3)
- MEF2C (myocyte enhancer factor 2C)
- PCP4 (Purkinje cell protein 4)
- CYBB (cytochrome b-245 beta chain)
- KLF4 (KLF transcription factor 4)
- AGR2 (anterior gradient 2, protein disulphide isomerase family member)
- MARCKS (myristoylated alanine rich protein kinase C substrate)
- CDH1 (cadherin 1)
- CTSH (cathepsin H)
- HSPA6 (heat shock protein family A (Hsp70) member 6)
- MAP2K6 (mitogen-activated protein kinase kinase 6)
- PTGDS (prostaglandin D2 synthase)
- ADIRF (adipogenesis regulatory factor)
- MAMLD1 (mastermind like domain containing 1)
- PLXNC1 (plexin C1)
- 1060P11.3
- CD93 (CD93 molecule)
- CDKN1B (cyclin dependent kinase inhibitor 1B)
- LXN (latexin)
- CD200 (CD200 molecule)
- CD14 (CD14 molecule)
- ACP5 (acid phosphatase 5, tartrate resistant)

Decreased expression (30):
CCNE2, RREB1, ADH5, SERPINB2, GYS1, DNAJA3, ENC1, TPM4, LHX2, GSPT2, TLCD3A, PTPRZ1, CA2, FSTL1, LYPLA1, GLIPR1, EPN2, POLD4, DDX21, SMYD2, HINT1, CLNS1A, JMJD6, STK17A, TRIB2,
LRIG1, TYRP1, SACM1L, RASGRP1, PRDX2
